Set: Hydrocortisone-56 mg/kg in Corn Oil-Rat-Bone marrow-3d
Species: Rattus norvegicus
Database: Enrichr library DrugMatrix
Set type: genes differentially expressed in rat or human cells and tissues after a compound
Resource: https://ntp.niehs.nih.gov/drugmatrix/

Up-regulated or higher (293):
Tacr1 Nprl3 Rec114 Ppm1a Ugp2 Gpnmb Sqor C1qc Gpsm3 LOC364802 Ppp1r9b Net1 Anxa1 Snw1 Rpia Ybx3 Cnppd1 Cdh1 Il18 Triobp C1h9orf40 Lyl1 Asb6 Dhrs11 Amfr
Tmem38a Dohh Clic2 Urod Slc7a7 Txn1 Tk1 Slc40a1 Eif2s2 Fzd5 Cpeb4 Ccr1 Orm1 Prpf39 Slc35b2 Tnni2 Tcp1 Lrba RGD1564906 Pck2 Rnf187 Med25 Ptpa Isca1 Atp5mc1
Capg Fam117a Tubb4b Rps7-ps20 Sdcbp Ccni Hopx Asns Cln8 Os9 Gclm Irak1 Cdc25b Popdc2 Hmga2 Lamtor4 Slc7a9 Prex1 Psmb4 Xpo7 Acta1 LOC120102456 Cox8b Sirt2 Mkrn1
Adrb2 Smox Slc7a5 Banf1 Slc16a3 Glul Rps8 Yars1 Prdx2 Pilrb2l2 Gch1 Col4a1 Mier1 Ndufa5 Svip Fam89b Psme4 Coxfa4l3 Myot Churc1 Synj1 Arhgef12 Psmc1 Ctss Chac1
Alas2 Pdlim3 Rnf130 Hemgn Pip4k2a Guk1 Sertad2 Ggh Btf3 Eef1b2 Mmp9 Trak2 Slc9d1 Prf1 Ckm Chst10 Ifrd1 Cebpd Oas1k Creg1 Tspan8 Mknk1 Mpp1 Gata1 Ctsf
Trim63 LOC685883 Lrg1 Mthfd2 Dhrs1 Fcgrt Nxt1 HIST1H4B Hrg Rnf10 Plcg1 Notch2 Ikzf5 Slc3a2 Gabarap LOC120101643 Ppp2cb Mrps35 Rpl6 Bpgm Notch1 Mgat3 Rab6a Id2 Ppp4r3a
Tmcc2 Prmt2ip Pts Khk Prr13 Ptpn6 Lcn2 Gbe1 Pacsin2 Glod5 Fn3k Hbs1l Mmp2 Snx3 Cdr2 Arf5 Furin Tfrc Atp5mf Rsad2 Urah C1qb Cdc42ep3 Prps1 Dennd5a
Vsir Ethe1 Inhbe Macir Fbxo7 Alox5ap Pglyrp1 Cd44 Prph Sparcl1 Wdr45 Gypc Psenen Atp6v1a Fen1 Casq1 Stat3 Septin9 Ccl6 C1qa Lgals3 Cnn2 Bnip3l Psmd2 Haus4
Baat Dgat2 Spop Slpi Aldh3a2 Pecr Nedd4l Alad Bap1 Actn3 Kel Memo1 Lyz2 Pnpla2 Eif2ak1 Dapk1 Uqcrh Emb Mag Bcas2 Faap24 Atosb Ifrd2 Lilrb4 Rpl35a
Mpst Rab8b Ehd1 Sars1 Mmp14 Ankrd13c Grn Nptxr Eef1e1 C2 Ndufv2 Hmbs S100a9 Nfe2 Tacc3 Gadd45a Cirsr Stmp1 Rbm8a Lcp1 Pdk3 Gda Adora3 Usp32 Ifngr1
Wdr26 Gpx3 Ppp1r3c Tprg1l Irf7 Gpcpd1 Gss Ube2f Rps5 Plbd1 Psmd4 Alox15 Ca2 Tyrobp Klf6 Nudt4 Atp6ap2 Abcb6 Mybpc2 Bola3 Tmem183a Plcl2 Sert1 Tcp11l2 Jam2
Tmem14c Ndufb7 Exoc3l4 Nlgn2 Atp5f1c Sod2 Gars1 Mgst1 Fech Cxcl12 Myl11 Pip5k1b Ran Fabp4 Ltap1 Smap2 Hk1 Nipsnap3a

Down-regulated or lower (307):
Acp5, Acta2, Actl6a, Acyp1, Adgre5, Adprs, Akap12, Akr1a1, Akt1, Anapc5, Ankrd10, Anp32e, Apoe, Arhgap45, Arhgdib, Arhgef18, Arl5c, Atad1, Atad2, Atp1b3, Atp5mc2, Atp5pb, Azi2, B3GNT1, Baz1a,
Baz1b, Bcar3, Blk, Bloc1s2, Bst1, Bzw1, C1h11orf58, Calm2, Ccdc47, Cd37, Cd48, Cd53, Cd63, Cd74, Cdc42, Cdip1, Cdk1, Cdkn2c, Cdv3l1, Cfl1, Cggbp1, Chchd3, Chd3, Clk4, Cma1,
Cmtm7, Cndp1, Cnp, Cnpy3, Col1a1, Copa, Copb2, Cops4, Cops9, Cotl1, Cox5a, Cox7a2l, Csrp1, Ctbp1, Ctsz, Cxxc5, Cyb561a3, Cycs, Dalrd3, Ddx54, Dek, Dennd4b, Dpp4, Dstn, Dus1l,
Dynll1, Ebf1, Efr3a, Eps8, Erp29, F5, Fam111a, Fbxo11, Fcmr, Fcna, Fcnb, Fem1b, Fermt3, Fgl2, Fmnl3, Fnbp4, Fth1, Gatad1, Git2, Glcci1, Gle1, Gng2, Grk2, Gsta2, Gstp1,
Hck, Hdac1, Hip1r, Hmces, Hmgb2, Hmgn1, Hmgn3, Hnrnpa1, Hnrnpf, Hnrnpm, Hprt1, Hspa8, Hspe1, Ibsp, Igfbp5, Il2rg, Incenp, Inpp5d, Ints13, Ints14, Jchain, Kansl2, Kcna2, Kif15, Kifc1,
Kmt2b, Kmt5c, Lamtor1, Lbr, Ldha, Ldhal1, Lig1, Lig4, Limd2, Lmo4, LOC366772, LOC685548, Lsm14a, Lsp1, Macroh2a1, Marcksl1, Mcm4, Med23, Mgat1, Minpp1, Mob1a, Mrps23, Mrps5, Myh9, Myo9b,
Ndufb8, Nedd8, Cbfb, Nid2, Nkg7, Nme2, Nnt, Nop53, Npc2, Npm1, Nubp1, Nudt16l1, Nudt21, Ostf1, Oxa1l, Pabir1, Pan3, Pcna, Pdia3, Pgap6, Pgls, Phf2, Pik3cd, Pkib, Plac8,
Plcg2, Plxnd1, Pmvk, Pnrc1, Pnrc2, Polr2g, Ppif, Ppp1ca, Ppp1cc, Ppp2r1b, Prc1, Prg2, Prkd2, Prpsap2, Psma1, Psma4, Psmb10, Psmb3, Psmb7, Psmd13, Psme1, Ptp4a3, Ptpn11, Ptprj, Pttg1ip,
Pum2, Rack1, Ralgps2, Raly, Rasa3, Rb1, Rbbp7, Rbm39, Rere, Rfc3, RGD1561181, RGD1563521, Rnps1, Rpl10, Rpl10a, Rpl12, Rpl23, Rpl29, Rpl39, Rps10, Rps11, Rps15, Rps17, Rps19, Rps20,
Rps3a, Rps6, Rpsa, Rrm1, Rrp7a, RT1-Da, S100a4, Sae1, Sdf2l1, Sdhb, Sec11a, Selenof, Selenop, Serf2, Serp1, Setd1a, Sf3b2, Sfpq, Sft2d1, Sh2b1, Sit1, Slc16a1, Slc35b4, Slc6a18, Smad5,
Smim14, Snrpb, Snrpel1, Snx5, Sod1, Sox4, Sparc, Spc24, Spcs3, Sptbn1, Srgn, Srrm2, Srsf11, Srsf5, Stat2, Stk38, Stmn1, Stradb, Sub1, Supt16h, Swi5, Syk, Syvn1, Tardbp, Tbca,
Timm13, Tln1, Tlnrd1, Tmed9, Tmem263, Tmem50a, Tmpo, Tnc, Tpcn1, Tpm4, Tpt1, Traf3ip3, Tram1, Trim28, Trim5, Trir, Tspan3, Tuba1b, Tubb5, Uba2, Uhrf2, Unc93b1, Usp3, Usp7, Vim,
Vps29, Wipf1, Ypel3, Ywhah, Zcchc7, Zfp36l2, Zfx
